# cbfb 19800266 t reg lof mouse gpl1261 gds3577

Organism: Mus musculus
Source: Enrichr library TF-LOF Expression from GEO
Set type: genes differentially expressed after knockdown, knockout, mutation or overexpression of the named gene
Resource: http://www.ncbi.nlm.nih.gov/geo/

Up-regulated or higher (62):
1700003F12Rik 2310067P03Rik 4933432K03Rik 9130413E14Rik Acss2 Akr1c20 AW061147 B4galnt2 BB207644 BB255841 BB389697 BB520662 BG067658 BG068520 Cavin1 Ccdc106 Cd151 Cds2 Cltrn Crabp2 Ctbp2 Cyp3a41b Ddx46 Drc3 Fam163b
Fam219a Gjc3 Gm17249 Hacd1 Hoxa10 Htr2c Hus1 Kcnh3 Lama4 Letm1 Letm2 Lhfpl4 Lrrc8e Mfhas1 Neurl1a Psme4 Ptprk Pwwp2a Rfx7 Rnf138 Robo1 Rspo3 Selenoo Sema3f Slc25a44
Taf9b Tm7sf3 Tmem72 Tnfrsf11b Trim68 Trim9 Tspan4 Tubb2a-ps2 Tubb4b Wdr17 Zfp672 Zpbp

Down-regulated or lower (133):
- Slc5a3 (solute carrier family 5 (inositol transporters), member 3)
- Iqank1 (IQ motif and ankyrin repeat containing 1)
- BG066676
- Xpo4 (exportin 4)
- BE984743
- Steap2 (six transmembrane epithelial antigen of prostate 2)
- Wwc1 (WW, C2 and coiled-coil domain containing 1)
- LOC100861869
- AW552788
- Gm9564 (predicted gene 9564)
- Elmod3 (ELMO/CED-12 domain containing 3)
- Kdm2b (lysine (K)-specific demethylase 2B)
- Snhg14 (small nucleolar RNA host gene 14)
- Trim34a (tripartite motif-containing 34A)
- Mmp2 (matrix metallopeptidase 2)
- Adam6a (a disintegrin and metallopeptidase domain 6A)
- Anxa13 (annexin A13)
- Hapln1 (hyaluronan and proteoglycan link protein 1)
- Dino (damage induced long noncoding RNA)
- Srbd1 (S1 RNA binding domain 1)
- Dym (dymeclin)
- Bcl10 (B cell leukemia/lymphoma 10)
- Ssc5d (scavenger receptor cysteine rich family, 5 domains)
- 8030425K09Rik (RIKEN cDNA 8030425K09 gene)
- Ppp4r1l-ps (protein phosphatase 4, regulatory subunit 1-like, pseudogene)
- Sebox (SEBOX homeobox)
- Csnk1a1 (casein kinase 1, alpha 1)
- Dnaaf5 (dynein, axonemal assembly factor 5)
- AV024133
- Kctd15 (potassium channel tetramerisation domain containing 15)
- Thbs1 (thrombospondin 1)
- Paip1 (polyadenylate binding protein-interacting protein 1)
- Ebna1bp2 (EBNA1 binding protein 2)
- Tmem218 (transmembrane protein 218)
- Gpr162 (G protein-coupled receptor 162)
- Ncam1 (neural cell adhesion molecule 1)
- Dph1 (diphthamide biosynthesis 1)
- 1442298_AT
- Eif3f (eukaryotic translation initiation factor 3, subunit F)
- Oaz1 (ornithine decarboxylase antizyme 1)
- Hrh4 (histamine receptor H4)
- Ascl1 (achaete-scute family bHLH transcription factor 1)
- BB141057
- Serp2 (stress-associated endoplasmic reticulum protein family member 2)
- Phf20 (PHD finger protein 20)
- Mdga1 (MAM domain containing glycosylphosphatidylinositol anchor 1)
- BG073160
- 1436061_AT
- Ccdc191 (coiled-coil domain containing 191)
- AU067666
- Vav3 (vav guanine nucleotide exchange factor 3)
- Grik4 (glutamate receptor, ionotropic, kainate 4)
- Lhx6 (LIM homeobox protein 6)
- Grm2 (glutamate receptor, metabotropic 2)
- Itga3 (integrin alpha 3)
- Nhej1 (non-homologous end joining factor 1)
- 2010001A14Rik (RIKEN cDNA 2010001A14 gene)
- Serpina4-ps1 (serine (or cysteine) peptidase inhibitor, clade A, member 4, pseudogene 1)
- Trim30d (tripartite motif-containing 30D)
- Kazn (kazrin, periplakin interacting protein)
- BG069133
- Ptrh1 (peptidyl-tRNA hydrolase 1 homolog)
- BG067055
- Mroh4 (maestro heat-like repeat family member 4)
- St7l (suppression of tumorigenicity 7-like)
- Bmp8b (bone morphogenetic protein 8b)
- Fgf3 (fibroblast growth factor 3)
- Palld (palladin, cytoskeletal associated protein)
- Pbx4 (pre B cell leukemia homeobox 4)
- Prrx1 (paired related homeobox 1)
- Ramp1 (receptor (calcitonin) activity modifying protein 1)
- Pigo (phosphatidylinositol glycan anchor biosynthesis, class O)
- Mex3c (mex3 RNA binding family member C)
- AV376182
- D4Ertd298e (DNA segment, Chr 4, ERATO Doi 298, expressed)
- Gata6 (GATA binding protein 6)
- Lmna (lamin A)
- Rprd1a (regulation of nuclear pre-mRNA domain containing 1A)
- Xk (X-linked Kx blood group antigen, Kell and VPS13A binding protein)
- Sp3os (trans-acting transcription factor 3, opposite strand)
- BB531778
- Agbl3 (ATP/GTP binding protein-like 3)
- Spart (spartin)
- Sesn3 (sestrin 3)
- St8sia3 (ST8 alpha-N-acetyl-neuraminide alpha-2,8-sialyltransferase 3)
- Fam110b (family with sequence similarity 110, member B)
- Prss2 (serine protease 2)
- Metap1 (methionyl aminopeptidase 1)
- AI428845
- BB452161
- BE979376
- Efl1 (elongation factor like GTPase 1)
- Prps2 (phosphoribosyl pyrophosphate synthetase 2)
- AI326202
- Tmem150a (transmembrane protein 150A)
- BF472902
- Gas7 (growth arrest specific 7)
- AW552822
- BG068978
- Scgb2b20 (secretoglobin, family 2B, member 20)
- BB307798
- Ceacam11 (CEA cell adhesion molecule 11)
- D030007L05Rik (RIKEN cDNA D030007L05 gene)
- LOC545086
- Magi3 (membrane associated guanylate kinase, WW and PDZ domain containing 3)
- Aqp5 (aquaporin 5)
- Zbtb10 (zinc finger and BTB domain containing 10)
- Klhdc3 (kelch domain containing 3)
- Cdkl4 (cyclin dependent kinase like 4)
- Cd109 (CD109 antigen)
- 1425583_AT
- E130112B07Rik (RIKEN cDNA E130112B07 gene)
- 1700128E19Rik (RIKEN cDNA 1700128E19 gene)
- BG071979
- 1700037C18Rik (RIKEN cDNA 1700037C18 gene)
- Mcpt2 (mast cell protease 2)
- BE956162
- AW547545
- D8Ertd268e (DNA segment, Chr 8, ERATO Doi 268, expressed)
- BE989087
- Rnf220 (ring finger protein 220)
- 2900018N21Rik (RIKEN cDNA 2900018N21 gene)
- BB084839
- Gm2453 (predicted gene 2453)
- Mga (MAX gene associated)
- Eri3 (exoribonuclease 3)
- Hamp2 (hepcidin antimicrobial peptide 2)
- BG069094
- Rab6a (RAB6A, member RAS oncogene family)
- Grin1 (glutamate receptor, ionotropic, NMDA1 (zeta 1))
- Dgkb (diacylglycerol kinase, beta)
- 1500004A13Rik (RIKEN cDNA 1500004A13 gene)
- Adra2a (adrenergic receptor, alpha 2a)

Study: GDS3577
